# Lonafarnib_SNU-1

Organism: Homo sapiens
Source: Harmonizome dataset Tahoe Therapeutics Tahoe 100M Perturbation Atlas
Set type: drug perturbation
Association: gene-drug perturbation associations by differential expression of gene following drug perturbation
Measurement: gene expression by RNA-seq

Lonafarnib perturbation in SNU-1 cell line (Tahoe Therapeutics)

Increased expression (100):
AHNAK PDE4D FOXP1 VCL ADAM10 EEF1A1 TMSB4X HDAC9 SOX6 IMMP2L PRELID2 EGFR MYO5C NPAS2 EEF2 GSE1 MACROD2 PDE4B EZR GLI3 LPP HSPA8 HSP90AA1 HNRNPA2B1 RBMS3
PTMA CPED1 B3GALT1 BMP2K PKM MKI67 EIF4G2 ENO1 NFAT5 HSP90AB1 AGAP1 FER1L6 CITED2 TOP2A RHOA EML4 PDGFC MLIP ALDH1A2 NAV2 GLI2 SEPTIN9 RFC3 ZNF608 SPTBN1
TCF7L2 DUSP4 DIAPH3 EIF4A2 SYNE2 SAMD4A TJP1 CAMTA1 BMP10 NBEA AHCYL2 SMC4 RRM2 SPTAN1 FAT1 ANLN AMOTL2 SERPINB1 ARL4C TSC22D1 IFI16 PTPRG MICAL2 SMYD3 FER
LRRC7 APLP2 MACF1 PRKDC SPATS2L EXOC4 CUX1 ANXA1 DLG1 FAF1 RFX3 BNIP3 CREB5 SQSTM1 IQGAP1 TEAD1 TGFBR3 DOCK1 DPYD TBC1D5 DYNC1H1 INTS6 PBX3 TRIO LMCD1

Decreased expression (100):
HSPA5 SCD RBM39 MTHFD1L TXNRD1 GOLGA4 HSP90B1 MDM2 RTN4 GAPDH GARS1 SREBF2 LDHA SLC1A3 S100A6 SLC7A11 SESN2 ZCCHC7 NEBL ANK2 TNFRSF10B TFG CHD1 IARS1 COG5
ERO1A RBPJ SRSF11 HMGCS1 MON2 HMGA1 CD55 TMEM41B WDR43 CCNL1 SETD5 TTC3 WSB1 ZMAT3 AKAP9 RPS19 PPP2R2A ASNS HSPA9 TBL1XR1 IBTK RPL35A TMEM39A NOP58 COPA
XPO1 ZBTB20 NUP58 RPL27A EEF1G EPB41 RB1CC1 RPL13A RPS24 SREK1 ENO2 PRRC1 EIF1 PTEN MSI2 PSAT1 MAP3K2 VIM PNISR CEP95 PREPL RPS16 TBC1D23 TIGAR SMC3
ACBD3 MT2A GOLT1B RNMT GNL3 FTL MSMO1 INSIG1 CLIC4 NCOR1 NUP54 CD46 RPLP2 LMAN1 LUC7L2 PPP4R3A USP3 RNF149 VPS13A P4HB ZBTB10 TNPO1 ZFAND6 FDPS ERC1
